Experiment: FOXP1 KD HUMAN GSE51382 CREEDSID GENE 2764 UP
Species: Homo sapiens
Database: ChEA3 benchmark signatures
Content: genes that go up after a single transcription factor is knocked out, knocked down or overexpressed (GEO study)

Genes (280):
ABCA6, ABI1, ACADM, AICDA, AIM2, AK3, ALCAM, ANKRD36B, ANKRD36BP2, ANP32E, ANXA5, APOBEC3B, ARHGAP15, ARHGEF18, ARHGEF6, ARL6IP1, ARL8B, ARPC5, ASNS, ASPM, ATAD2, ATF4, ATOSA, ATP6V1E1, ATP6V1F,
ATXN10, B2M, BACH2, BASP1, BATF, BBOX1, BCL2A1, BLNK, BLOC1S6, BRK1, BTAF1, BTG1, BUB1B, C2CD5, CBX1, CCDC152, CCNDBP1, CCNG1, CCT8, CD83, CDCA7L, CDK1, CDKN1B, CENPE, CENPU,
CHMP2A, CMBL, CT45A1, CT45A3, CXCR4, DCAF6, DCK, DDX1, DEK, DERA, DMTF1, EDEM1, EEF1A1, EEF1D, EEF1G, EFR3A, EIF3D, EIF3E, EIF3H, EIF3L, ELL3, EML6, ENPP2, ERBIN, ERH,
ERP29, EZH2, EZR, FNTA, FTL, FYTTD1, GABARAPL3, GADD45A, GARS1, GDI2, GLO1, GLYR1, GPR183, GTF2H3, GTSF1, H2AZ2, H2BC12, H4C3, HAUS1, HIF1A, HMMR, HNRNPA1P10, HNRNPA3, HNRNPU, HSPA4,
IARS1, IFI16, IMP4, INSIG1, INTS8, IRAG2, ITGAE, ITM2B, JCHAIN, KLHL2, KPNA2, LDHB, LTA4H, LUZP6, MAGEB1, MALAT1, MATR3, MCCC1, MCUB, MDFIC, ME2, MELK, MIR155HG, MIS18BP1, MLH1,
MME, MNDA, MORF4L1, MRFAP1, MRPL32, MSH2, MT-CO1, MT-CO2, MT-CO3, MT-ND2, MT-ND4, MYL12B, NAA50, NACA, NACA4P, NAPSB, NARS1, NBPF14, NBPF15, NCAPG, NCAPG2, NDUFV2, NEAT1, NFKBIZ, NOL9,
NOP53, NPIPB5, NUP107, NUSAP1, ODC1, OGT, OIP5-AS1, ORC6, PAIP2, PAPSS1, PAXIP1-DT, PDCD4, PFDN5, PGF, PHF5A, PLAC8, PLCG2, PMAIP1, PMPCB, POLR2B, POU2AF1, PRC1, PRKACB, PRKAR2B, PRR11,
PSIP1, PSMA4, PSMC1, PSMG2, PTGES3, PTMAP5, RACGAP1, RAD21, RAD51AP1, RAN, RAP1B, RASEF, RASSF6, RBBP7, RESF1, RFC3, RFC4, RMI2, RPL11, RPL12, RPL13A, RPL13AP6, RPL14, RPL15, RPL18,
RPL28, RPL3, RPL32, RPL34, RPL36A, RPL39L, RPL4, RPL7A, RPL8, RPS11, RPS14P3, RPS23, RPS26, RPS29, RPS3, RPS4X, RPS4Y1, RPS5, RPS6, RPS7, RPS9, RPSA, RRM2, RRM2B, RSL24D1,
RUBCNL, RUMY4, SAMSN1, SDCBP, SEPTIN7, SERINC5, SET, SETP4, SFTPB, SGPP1, SH3BGRL, SH3BP5, SHCBP1, SINHCAF, SLC38A2, SLC44A1, SMAD1, SMC3, SMC4, SNHG6, SNRPD2, SNX5, STAG2, STEAP1, SUB1,
TBCA, TBL1XR1, TCEA1, TCF4, TFDP2, TIFA, TMEM123, TMEM14C, TMEM263, TMPO, TNFAIP8, TOP2A, TOP2B, TPD52, TPT1, TSTD1, TUBA1A, TUBB6, UBB, UBE2J1, USP53, VIM, VRK1, WFDC21P, YWHAG,
YWHAQ, ZCCHC7, ZNF721, ZRANB2, ZWINT
